# CPC011 PC3 24H-mevastatin-10.0

Organism: Homo sapiens
Source: Enrichr library LINCS L1000 Chem Pert
Set type: genes differentially expressed after treatment with a drug or compound
Resource: https://clue.io/

Up-regulated or higher (99):
- AAGAB (alpha and gamma adaptin binding protein)
- ADH5 (alcohol dehydrogenase 5 (class III), chi polypeptide)
- ADSL (adenylosuccinate lyase)
- AK2 (adenylate kinase 2)
- ALX1 (ALX homeobox 1)
- APEH (acylaminoacyl-peptide hydrolase)
- APOE (apolipoprotein E)
- ARHGAP11A (Rho GTPase activating protein 11A)
- ARHGAP26 (Rho GTPase activating protein 26)
- ARHGDIA (Rho GDP dissociation inhibitor alpha)
- ARHGEF3 (Rho guanine nucleotide exchange factor 3)
- ARID4B (AT-rich interaction domain 4B)
- ASB4 (ankyrin repeat and SOCS box containing 4)
- ASIC2 (acid sensing ion channel subunit 2)
- ASMTL (acetylserotonin O-methyltransferase like)
- ATG9A (autophagy related 9A)
- ATP5PF (ATP synthase peripheral stalk subunit F6)
- BHMT2 (betaine--homocysteine S-methyltransferase 2)
- C1QA (complement C1q A chain)
- C1QB (complement C1q B chain)
- C2CD5 (C2 calcium dependent domain containing 5)
- C5 (complement C5)
- CAPN6 (calpain 6)
- CASC3 (CASC3 exon junction complex subunit)
- CASP10 (caspase 10)
- CAV2 (caveolin 2)
- CBLL1 (Cbl proto-oncogene like 1)
- CCDC106 (coiled-coil domain containing 106)
- CCHCR1 (coiled-coil alpha-helical rod protein 1)
- CCND1 (cyclin D1)
- CCND2 (cyclin D2)
- CCR9 (C-C motif chemokine receptor 9)
- CDC14A (cell division cycle 14A)
- CDHR1 (cadherin related family member 1)
- CEBPD (CCAAT enhancer binding protein delta)
- CEP76 (centrosomal protein 76)
- CLEC4A (C-type lectin domain family 4 member A)
- CMAS (cytidine monophosphate N-acetylneuraminic acid synthetase)
- CMKLR1 (chemerin chemokine-like receptor 1)
- COL4A3 (collagen type IV alpha 3 chain)
- COPS7A (COP9 signalosome subunit 7A)
- COPS7B (COP9 signalosome subunit 7B)
- CREB3L1 (cAMP responsive element binding protein 3 like 1)
- CRTC3 (CREB regulated transcription coactivator 3)
- CRY2 (cryptochrome circadian regulator 2)
- DCAF10 (DDB1 and CUL4 associated factor 10)
- DLEC1 (DLEC1 cilia and flagella associated protein)
- DLGAP4 (DLG associated protein 4)
- DNAI2 (dynein axonemal intermediate chain 2)
- DOCK6 (dedicator of cytokinesis 6)
- DUSP22 (dual specificity phosphatase 22)
- DUT (deoxyuridine triphosphatase)
- EFCAB11 (EF-hand calcium binding domain 11)
- ENSA (endosulfine alpha)
- EPAS1 (endothelial PAS domain protein 1)
- EPS8L1 (EPS8 signaling adaptor L1)
- ERLIN1 (ER lipid raft associated 1)
- ETV2 (ETS variant transcription factor 2)
- EZH1 (enhancer of zeste 1 polycomb repressive complex 2 subunit)
- F7 (coagulation factor VII)
- FBXO9 (F-box protein 9)
- GATA1 (GATA binding protein 1)
- GLS (glutaminase)
- GNAT1 (G protein subunit alpha transducin 1)
- GPR65 (G protein-coupled receptor 65)
- HAVCR1 (hepatitis A virus cellular receptor 1)
- HLF (HLF transcription factor, PAR bZIP family member)
- HLTF (helicase like transcription factor)
- HSD17B11 (hydroxysteroid 17-beta dehydrogenase 11)
- IGF1R (insulin like growth factor 1 receptor)
- ITGAV (integrin subunit alpha V)
- JPT2 (Jupiter microtubule associated homolog 2)
- KDR (kinase insert domain receptor)
- LAMB4 (laminin subunit beta 4)
- LOC100508797
- LOC220594
- LSM14A (LSM14A mRNA processing body assembly factor)
- MAP3K11 (mitogen-activated protein kinase kinase kinase 11)
- MPC2 (mitochondrial pyruvate carrier 2)
- NVL (nuclear VCP like)
- PKP3 (plakophilin 3)
- PLEKHH3 (pleckstrin homology, MyTH4 and FERM domain containing H3)
- POLD4 (DNA polymerase delta 4, accessory subunit)
- POLE2 (DNA polymerase epsilon 2, accessory subunit)
- PPARG (peroxisome proliferator activated receptor gamma)
- PPP1R14B (protein phosphatase 1 regulatory inhibitor subunit 14B)
- PTK2B (protein tyrosine kinase 2 beta)
- PTPRC (protein tyrosine phosphatase receptor type C)
- PTPRO (protein tyrosine phosphatase receptor type O)
- PUDP (pseudouridine 5'-phosphatase)
- RAD50 (RAD50 double strand break repair protein)
- RETREG2 (reticulophagy regulator family member 2)
- SDHAF3 (succinate dehydrogenase complex assembly factor 3)
- STUM (stum, mechanosensory transduction mediator homolog)
- TJAP1 (tight junction associated protein 1)
- TM4SF1 (transmembrane 4 L six family member 1)
- TNFAIP8 (TNF alpha induced protein 8)
- TRIM13 (tripartite motif containing 13)
- TSPAN3 (tetraspanin 3)

Down-regulated or lower (66):
- ACTB (actin beta)
- ACTR5 (actin related protein 5)
- ADAM22 (ADAM metallopeptidase domain 22)
- ADGRA2 (adhesion G protein-coupled receptor A2)
- ALOX12 (arachidonate 12-lipoxygenase, 12S type)
- ANKHD1 (ankyrin repeat and KH domain containing 1)
- ARHGAP25 (Rho GTPase activating protein 25)
- ARL1 (ARF like GTPase 1)
- ASGR2 (asialoglycoprotein receptor 2)
- ATP6V1D (ATPase H+ transporting V1 subunit D)
- AURKA (aurora kinase A)
- BCL6 (BCL6 transcription repressor)
- BTBD7 (BTB domain containing 7)
- CABIN1 (calcineurin binding protein 1)
- CASK (calcium/calmodulin dependent serine protein kinase)
- CD7 (CD7 molecule)
- CDC14A (cell division cycle 14A)
- CES3 (carboxylesterase 3)
- CHD8 (chromodomain helicase DNA binding protein 8)
- CIAO3 (cytosolic iron-sulfur assembly component 3)
- CLDN11 (claudin 11)
- COBLL1 (cordon-bleu WH2 repeat protein like 1)
- COPB2 (coat protein complex I subunit beta 2)
- COX5B (cytochrome c oxidase subunit 5B)
- CSGALNACT2 (chondroitin sulfate N-acetylgalactosaminyltransferase 2)
- CXCL13 (C-X-C motif chemokine ligand 13)
- CYP1A1 (cytochrome P450 family 1 subfamily A member 1)
- DDX19A (DEAD-box helicase 19A)
- DHRS9 (dehydrogenase/reductase 9)
- DLK2 (delta like non-canonical Notch ligand 2)
- DPP6 (dipeptidyl peptidase like 6)
- EED (embryonic ectoderm development)
- FASTKD1 (FASTK mitochondrial RNA regulator 1)
- FBXW4P1 (F-box and WD repeat domain containing 4 pseudogene 1)
- FOLH1 (folate hydrolase 1)
- FOXK2 (forkhead box K2)
- GABRG2 (gamma-aminobutyric acid type A receptor subunit gamma2)
- GNAS (GNAS complex locus)
- GPX7 (glutathione peroxidase 7)
- GUCY1A2 (guanylate cyclase 1 soluble subunit alpha 2)
- H2AC4 (H2A clustered histone 4)
- H2AC6 (H2A clustered histone 6)
- HMGCS1 (3-hydroxy-3-methylglutaryl-CoA synthase 1)
- IKBKE (inhibitor of nuclear factor kappa B kinase subunit epsilon)
- LINC01565 (long independently transcribed non-coding RNA 1565)
- LPGAT1 (lysophosphatidylglycerol acyltransferase 1)
- LRP3 (LDL receptor related protein 3)
- NRAS (NRAS proto-oncogene, GTPase)
- NRCAM (neuronal cell adhesion molecule)
- PRKACA (protein kinase cAMP-activated catalytic subunit alpha)
- PRR15L (proline rich 15 like)
- QTMAN (queuosine-tRNA mannosyltransferase)
- RXYLT1 (ribitol xylosyltransferase 1)
- SLC37A4 (solute carrier family 37 member 4)
- SMNDC1 (survival motor neuron domain containing 1)
- STAT5B (signal transducer and activator of transcription 5B)
- TMEM50A (transmembrane protein 50A)
- TNIP1 (TNFAIP3 interacting protein 1)
- TXNL4B (thioredoxin like 4B)
- UBE2L6 (ubiquitin conjugating enzyme E2 L6)
- UBE3B (ubiquitin protein ligase E3B)
- URI1 (URI1 prefoldin like chaperone)
- ZNF783 (zinc finger protein 783)
- ZNF862 (zinc finger protein 862)
- ZNHIT2 (zinc finger HIT-type containing 2)
- ZNHIT6 (zinc finger HIT-type containing 6)
